BRD-K99252563_QL-XII-47_A549_24_h_3.33_um
Homo sapiens, Harmonizome dataset LINCS L1000 CMAP Signatures of Differentially Expressed Genes for Small Molecules

Set type: small molecule perturbation
Association: gene-small molecule associations by differential expression of gene following small molecule perturbation
Measurement: gene expression by L1000 assay

Increased expression (50):
- 1060P11.3
- ACOT9 (acyl-CoA thioesterase 9)
- ALOX5AP (arachidonate 5-lipoxygenase activating protein)
- ANO1 (anoctamin 1)
- ANXA3 (annexin A3)
- ARL4C (ARF like GTPase 4C)
- BAG3 (BAG cochaperone 3)
- CCL2 (C-C motif chemokine ligand 2)
- CCNA1 (cyclin A1)
- CDCP1 (CUB domain containing protein 1)
- CLC (Charcot-Leyden crystal galectin)
- CLGN (calmegin)
- CSRP1 (cysteine and glycine rich protein 1)
- CXCL8 (C-X-C motif chemokine ligand 8)
- DRAP1 (DR1 associated protein 1)
- EGFR (epidermal growth factor receptor)
- EPAS1 (endothelial PAS domain protein 1)
- FOSL1 (FOS like 1, AP-1 transcription factor subunit)
- GPNMB (glycoprotein nmb)
- HEY1 (hes related family bHLH transcription factor with YRPW motif 1)
- HMGA2 (high mobility group AT-hook 2)
- HOPX (HOP homeobox)
- HOXB7 (homeobox B7)
- HSPA1A (heat shock protein family A (Hsp70) member 1A)
- HSPA6 (heat shock protein family A (Hsp70) member 6)
- IER5 (immediate early response 5)
- LAMC2 (laminin subunit gamma 2)
- LAMP1 (lysosome associated membrane protein 1)
- LIF (LIF interleukin 6 family cytokine)
- LYRM1 (LYR motif containing 1)
- MGLL (monoglyceride lipase)
- MS4A3 (membrane spanning 4-domains A3)
- MYOF (myoferlin)
- PFN2 (profilin 2)
- PIK3R1 (phosphoinositide-3-kinase regulatory subunit 1)
- PLAU (plasminogen activator, urokinase)
- PSMB8 (proteasome 20S subunit beta 8)
- PTN (pleiotrophin)
- S100A2 (S100 calcium binding protein A2)
- SAMD4A (sterile alpha motif domain containing 4A)
- SERPINB2 (serpin family B member 2)
- SERPINB5 (serpin family B member 5)
- SERPINE1 (serpin family E member 1)
- SFTPB (surfactant protein B)
- TACSTD2 (tumor associated calcium signal transducer 2)
- TIPARP (TCDD inducible poly(ADP-ribose) polymerase)
- TNFAIP8 (TNF alpha induced protein 8)
- TNPO1 (transportin 1)
- VEGFA (vascular endothelial growth factor A)
- ZMAT3 (zinc finger matrin-type 3)

Decreased expression (58):
- PAPSS2 (3'-phosphoadenosine 5'-phosphosulfate synthase 2)
- CILP (cartilage intermediate layer protein)
- CD36 (CD36 molecule (CD36 blood group))
- RBP4 (retinol binding protein 4)
- CXCL12 (C-X-C motif chemokine ligand 12)
- CP (ceruloplasmin)
- VCAN (versican)
- KLF2 (KLF transcription factor 2)
- UGT2B28 (UDP glucuronosyltransferase family 2 member B28)
- EPHX1 (epoxide hydrolase 1)
- ASS1 (argininosuccinate synthase 1)
- GGH (gamma-glutamyl hydrolase)
- SMARCA1 (SNF2 related chromatin remodeling ATPase 1)
- UCP2 (uncoupling protein 2)
- SLC1A4 (solute carrier family 1 member 4)
- SPP1 (secreted phosphoprotein 1)
- DLK1 (delta like non-canonical Notch ligand 1)
- SNAP25 (synaptosome associated protein 25)
- PTGDS (prostaglandin D2 synthase)
- PCK1 (phosphoenolpyruvate carboxykinase 1)
- AXIN1 (axin 1)
- PRKAR2B (protein kinase cAMP-dependent type II regulatory subunit beta)
- COL5A2 (collagen type V alpha 2 chain)
- UGT2B17 (UDP glucuronosyltransferase family 2 member B17)
- NET1 (neuroepithelial cell transforming 1)
- AKR1C3 (aldo-keto reductase family 1 member C3)
- TSPAN13 (tetraspanin 13)
- C5 (complement C5)
- NTS (neurotensin)
- OAT (ornithine aminotransferase)
- SCD (stearoyl-CoA desaturase)
- IFITM1 (interferon induced transmembrane protein 1)
- FCGBP (Fc gamma binding protein)
- AUTS2 (activator of transcription and developmental regulator AUTS2)
- STK10 (serine/threonine kinase 10)
- FDFT1 (farnesyl-diphosphate farnesyltransferase 1)
- CDH1 (cadherin 1)
- CCNA2 (cyclin A2)
- ADD3 (adducin 3)
- DHCR24 (24-dehydrocholesterol reductase)
- PCK2 (phosphoenolpyruvate carboxykinase 2, mitochondrial)
- CBR3 (carbonyl reductase 3)
- IMPA2 (inositol monophosphatase 2)
- CCND3 (cyclin D3)
- GDPD5 (glycerophosphodiester phosphodiesterase domain containing 5)
- H1-10 (H1.10 linker histone)
- CCNB2 (cyclin B2)
- TBC1D9 (TBC1 domain family member 9)
- NHERF1 (NHERF family PDZ scaffold protein 1)
- NAT1 (N-acetyltransferase 1)
- PHGDH (phosphoglycerate dehydrogenase)
- GPX3 (glutathione peroxidase 3)
- CPVL (carboxypeptidase vitellogenic like)
- CYBA (cytochrome b-245 alpha chain)
- PTGS2 (prostaglandin-endoperoxide synthase 2)
- ENPP1 (ectonucleotide pyrophosphatase/phosphodiesterase 1)
- CPS1 (carbamoyl-phosphate synthase 1)
- CHST15 (carbohydrate sulfotransferase 15)
